# CB-46-FO63_1uM

Organism: Homo sapiens
Source: Harmonizome dataset NIBR DRUG-seq U2OS MoA Box Gene Expression Profiles
Set type: drug perturbation
Association: gene-drug perturbation associations by differential expression of gene following drug perturbation
Measurement: gene expression by RNA-seq

Dose=1uM, 3,3'-(pyridin-3-ylmethanediyl)bis(1H-indole), MMP-8 (Neutrophil Collagenase) Inhibitors targeting MMP8 (Novartis, 2940504)

Increased expression (525):
CDC20, MT2A, TIMP1, GAPDH, ADRM1, PDLIM4, SNRPB, LSM7, SDC4, KRT17, COX8A, TAGLN, KRT18, CSRP1, SLC3A2, LMNA, EIF6, BOP1, MT1E, EIF5AL1, TOMM40, VGF, PFN1, TRAP1, HMGA1,
RPL31, LINC02762, SRMS, CCDC85B, UPP1, SMAGP, RHOG, PLEC, GALE, ZYX, YDJC, IMPDH2, HRNR, UBB, RANGAP1, RPL37A, TIMM13, KRTAP2-3, MFSD2B, ZNF593, RPL28, TGM2, RPL18A, MTLN, PHLDA2,
PHC2, MRPL12, ATOX1, FAAP20, MRPS34, SLC52A2, CCNI, RPS15, NTMT1, TIMM17B, SEC61A1, NOP16, HSD17B10, EXOSC4, HMOX2, NAA10, RRP9, TMEM109, TMEM147, PYCR1, ATP6V0B, BOLA2B, FBXW5, MAP2K3, RNF145,
TPM2, C11orf24, NIBAN2, IFRD2, SSR3, OGFR, HSPBP1, PSMD3, RUVBL2, IMP4, SYTL3, RPS19BP1, ARC, CSNK2B, RHOF, CTTN, KRT34, CLMB, CLIC1, CCL3, WDR46, EPHA2, KIFC3, S100A2, TSPO,
MPG, UBTD1, CAVIN1, NLE1, VPS28, CLTB, HSPA8, AXL, RRP7A, SSNA1, DVL1, DNLZ, RPLP2, NELFB, AP2S1, MYDGF, DDX56, NHP2, EIF3G, ERCC1, FUOM, RPS2, CIB1, RABAC1, LSR,
ATP5F1D, NDUFV3, SH3BGRL3, ARFGAP1, TMEM258, CSNK1E, BCL2L12, S100A6, HGS, FXYD5, MAPKAPK3, ASB6, ETV4, NOC4L, MT1H, TUFM, TBCB, BCL2A1, PLOD3, PES1, MAPKAPK2, CISD3, POLR2J, EIF3C, LY6E,
MBOAT7, ARPC4-TTLL3, TAGLN2, CCT7, BUD31, YIF1A, MRPL36, MRPS2, SCAMP3, KISS1, PCSK7, RPLP1, IRAK1, SNRPD2, RPS27, COX6B1, CCND3, MAP7D1, SELENOW, CIAO2B, AUP1, SSR4, MRPL4, FARSA, PSMB6,
RSL1D1, PRRX2, PSMC3, MZT2B, TRIM27, C19orf33, FKBP4, CD320, SPNS1, NUDC, NPDC1, TAF10, RHOC, FASTKD4, LGALS1, DHX37, PTCD1, PRELID1, AGPAT2, SCAND1, IPO4, PLPP2, GUK1, NME1, FLOT1,
TIMM44, UQCC3, RRP1B, GADD45GIP1, EFHD2, QSOX1, RPS5, NDUFA3, RALY, ZNRD2, LRWD1, POLD2, RBM42, DRAP1, KCNN4, TNFRSF12A, PELP1, CST3, NOC2L, BCAR1, UCK2, PQBP1, OAZ1, IFITM3, AMPD2,
OXLD1, TROAP, ITGA3, NDUFS7, RPUSD1, ABHD14A-ACY1, RPP21, AHSA1, MOGS, INTS11, BUD23, BAX, ASL, ZMPSTE24, EHBP1L1, FKBP2, NT5C, MT1X, RACK1, PFDN2, NDUFV1, RNASEH1, UBE2S, EMP3, FAM174C,
IMPDH1, NDUFA13, MRPL41, ROMO1, PIEZO1, HLA-E, CDC37, CORO1B, BLOC1S1, RPS18, ZNF598, IL18, NDUFB10, IL11, INSL4, LBHD1, TIMM50, MYL9, SLC1A5, FUS, DNMBP, APRT, SCYL1, B3GAT3, SZRD1,
DCTPP1, GLRX, MLF2, DUSP2, AURKAIP1, POP7, BSG, PPM1F, CDC42EP2, FOSL1, ITPA, SEMA7A, DUS3L, BLVRB, NDUFS8, EPN1, PPP1R14B, PAXX, PLAUR, PSMB3, PPIB, PTGES2, MYO1E, E4F1, NSUN5,
HYAL2, MCRIP2, MYH6, ARHGDIA, TEAD4, PI4KB, ASPSCR1, TSSC4, GNG5, CCNB1, COX6A1, SLC9A1, NUDT1, CD81, RAB35, CD151, FOXD1, CSF2, PDZD2, TMEM205, MED10, CUEDC1, RPL29, RBM8A, ARF1,
CD63, RPL41, MRPS25, CORO7-PAM16, PLK3, PIM3, SELENON, LTBR, PPP1R16A, KRT6A, RER1, ATG4B, PKMYT1, TRIM28, SLC12A9, TANK, TWF2, ELOVL1, EVA1A, ALG3, GIT1, POLR2E, MAP1S, RUVBL1, CARD19,
CLPP, RPL38, CCL4L2, FHOD1, URM1, NEDD4L, S100A9, PGP, PHB2, ATAD3B, SPHK1, STUB1, ARL2, METTL26, POLR2F, DMAC1, MZT2A, CENPB, FIBP, RANBP3, MCRIP1, POLDIP3, MYBL2, DDOST, GPATCH4,
KCNH8, TRIM47, ELOF1, CHMP6, TMBIM6, KAT8, TMEM9, HCFC1R1, TEX264, DMKN, FRMD6, LAMTOR1, ANKS3, MRTO4, SACK1G, BATF3, GPSM1, POLR2I, PRR11, PNKP, GRWD1, PLIN3, GPN2, EMILIN2, SEM1,
P4HB, POLRMT, SLC19A1, SELENOM, MRPS26, OSBP2, RBM14-RBM4, UBA52, LSM10, DYNLL2, APEH, DCXR, COMT, SLC35F6, YIF1B, SH3GL1, UNC45A, PPP4C, CNKSR1, NDUFA11, GPAA1, CLUH, NCLN, RBM38, TMEM222,
POLR2C, SLC75A1, POLR3H, ACD, TIGD5, CLPTM1, COTL1, SLC66A2, TLE5, FAU, PRMT1, SNRPA, P3H1, IL6R, NF2, EIF4EBP1, DDX39A, NDUFAF3, NUCB1, GRAMD1B, SLCO4A1, FLAD1, CSRNP1, MRPL30, COX5B,
MAPK12, GSTO1, RPL18, LPAR4, SLC25A19, BATF, SURF4, MRPL24, TUBB4B, SNX8, INTS1, PFDN6, EEF1AKMT4, ARHGAP22, EDF1, NDUFB7, CAPNS1, TRAF1, TRAF4, CD82, CDC42EP1, EBNA1BP2, SHISA5, PSMD4, PMPCA,
SNRPE, RAB1B, PUS1, MED15, SCO2, NDUFB9, BCKDK, DHX30, NAT9, YKT6, RRP12, RPL37, SLC6A8, SNRPB2, TPRA1, TXNRD2, CLEC11A, JMJD6, TSPAN4, TXNL4B, SIGMAR1, ELOB, OTUB1, TRABD, CCL4,
DGCR6L, AVPI1, FAM50A, ETFB, SDHAF1, CD276, CORO2B, PINX1, SYDE1, PPDPF, CATSPER1, MANBAL, NFKBIB, CXCL8, BAD, WDR74, PRKAR1A, NT5DC2, TRAPPC1, DPH2, CERCAM, NRBP1, TMEM129, BCL2L2-PABPN1, SYNGR2

Decreased expression (566):
TPM1, PCLAF, TPT1, MAGED1, CPA4, TMSB4X, STMN1, SCD, RRM2, MTHFD2, PDLIM1, EEF1A1, CLPTM1L, TYMS, GNAS, LOXL4, APOBEC3B, EDN2, ARL6IP1, RHOBTB3, HSPA1A, CXCL14, XPO1, GADD45B, CALM2,
MAB21L4, SLC38A2, RPL23, NREP, NAP1L1, NPC2, DHRS2, TAF9, ERG28, RPS8, PCLO, TMEM37, RPL11, NDN, LRRC37B, MUSK, PINK1, RPS6, WNT11, YWHAQ, PTGES3, BEX3, RPL5, PGK1, EIF4G2,
ERBIN, MCM6, OAT, TRIR, VMP1, SDC2, MCM3, RAB11FIP4, RPL9, CITED2, GLYAT, PRDX3, SRSF3, RPS4X, IDH1, RPS12, BEST1, PHLDB2, TOP2A, ERH, UBE2E3, RPL6, DUT, BNIP3L, BMP4,
MSMO1, TNS3, C4orf46, HDAC5, RPL27A, RPS27A, ACKR3, CAV1, CCNG2, CDK4, NEFL, GLS2, CDKN1B, RPS20, RPS3A, MELK, TMED10, FDFT1, PDIA6, HACD3, KCNMB4, DDX17, P4HA2, GSTM4, KTN1,
CFH, CIAO2A, KHDRBS1, SUN3, MAPK1IP1L, KIF4A, TMEM106C, RPL12, PALLD, LMCD1, PAPOLA, RRM1, OLA1, SHOC1, AFDN, TPGS2, HSD17B4, PPIC, SCHIP1, ZCCHC24, RSRC2, RNF103-CHMP3, CDK2AP1, FSTL1, JUND,
PTPN4, CCNG1, C1orf198, MAP1B, HNRNPH2, RBM3, NEURL1B, SRSF9, SVIP, GABARAP, CDK1, TTF2, PRAME, CDC6, GGH, GPRC5A, PLCXD1, MN1, PPP1CC, CHMP1B, DHX40, PGM1, ANXA5, TMSB15B, KLK6,
MCUR1, BRK1, TSPAN6, WTAP, MRFAP1, TMPO, RNF115, NUDT15, ESCO2, MAGEA4, LAPTM4B, DBI, FUCA2, SMIM29, RPL3, CBX8, ARMCX3, ADNP, EDIL3, HMGN3, FOXS1, PMEPA1, PPA1, KLHL5, NDUFAF8,
ENAH, RPS13, OSBPL10, PHLDA1, ATRX, QSER1, RPL7, HDGFL3, DERA, OPTN, HIF1A, RASSF4, RFK, MINDY4, GNAI3, AP1M2, HNRNPDL, SRP14, FEN1, ADD3, PTCD3, NACA, SPARC, TCP11L1, CMTM8,
SLBP, RNF11, YWHAH, SDR39U1, PEX11B, PEX2, PSIP1, STARD4, RAD21, CDC42, GID8, CRYAB, HNRNPC, IMPA2, ANP32A, AKR1B1, HUWE1, SDHAF3, ZXDB, DAND5, PPIA, TRIM6-TRIM34, MTUS1, ZC3H11A, RMI2,
COBL, CANX, SKA2, RNF138, ZWILCH, RPS23, SRSF2, BLOC1S6, NFKBIA, NPTN, SIVA1, NASP, HDAC2, TMPRSS4, GINS2, AMIGO2, IRF2BP2, RPL23A, DDIT4, BNIP2, CDKN2C, CMAS, POLR1A, PITPNB, HNRNPD,
NHSL2, FAM111A, ZFP90, RIN2, ANXA8L1, MAGEF1, CIRBP, SNX7, TARDBP, UGP2, PLCE1, ATP5PF, PIK3R3, MAPK1, XPC, NCOA4, PLK2, PKN2, ANXA10, DEPP1, HERC6, GXYLT1, ZFYVE26, HBP1, MCM7,
YWHAZ, GLO1, LDHB, GNPAT, OIP5, HOXC11, KPNA2, IDH2, DNAJC25-GNG10, MFAP1, GABARAPL1, SEC62, SYT12, SERPINB1, RHEB, GNPTAB, ID1, SNRPG, CETN2, SRI, COMMD6, GPBP1, GPX8, SLC25A5, CMSS1,
CALU, DDX5, HMGB1, CMC4, ARPC5, SARAF, WNT6, EID1, COX5A, VMA22, ADGRG1, RHOA, TMX1, PTPN9, CCDC62, KIF15, WNK1, ARL3, SCX, TMEM200C, HMGB2, RHOB, PPCS, PDCL, MRPL48,
ARFGAP3, B2M, DHX9, KRT15, GNAI1, ALDH9A1, RBPJ, RPL34, FBXO9, LAMTOR3, CENPU, RBM39, CLTC, RNASE3, KRT80, LEF1, SRP9, UBA2, TWSG1, INPP5J, NFIA, WASHC5, SUB1, EIF3L, SH3BGRL,
RHOBTB1, HMGCS1, ASH2L, SOX4, CHCHD2, ENO2, DNAJC1, POLA2, HMGN2, HAPLN1, TMEM65, MXD1, DNMT1, PDK3, NCK2, CFDP1, MED28, INSIG1, TAF7, FBXL3, RNF144A, SREBF1, PXMP2, CSDE1, ANP32B,
TMEM263, SND1, HNRNPA0, KIF11, CDKN2D, PFN2, KMT2E, CNN3, KANK2, HINT1, PRPSAP2, CDC45, CCNL2, HNRNPA2B1, RAVER2, GHITM, TSPAN3, TSC22D1, RAN, SEPTIN3, MXD3, EIF4A2, KRT10, PLAC8, EXOC5,
GPC4, C11orf58, RUSC1, ELOVL5, NUDT16L1, PLPP1, TMEM45A, KCNK1, CD46, LACTB, MYH10, PRKRA, ABLIM1, PRKRIP1, FYTTD1, ARFIP1, LRIG1, TENT4B, SMAD6, TPD52, PPM1D, HPS4, U2SURP, NDUFS2, PARP2,
FKBP9, UACA, AP3S1, EIF1, SEPTIN2, MPZ, ARL4C, CYCS, MGME1, RBFOX2, AKIP1, MPHOSPH9, PLCD1, CNOT11, NADK2, NACA2, SPG21, MED14, HRCT1, PECR, AHNAK2, WDFY3, PCNA, FTH1, RARG,
CENPF, CYTH3, PYROXD2, MPHOSPH8, SH3BP5, RNF217, SF3B1, MPC1, PCF11, UBE2I, FBXO22, CDKN1C, FBXO2, CPLANE1, SLC12A7, RPL22, SRSF5, RRAGD, VIM, ANP32E, SUMO2, NCOA7, KRIT1, CLPX, AKT3,
PARP14, EFR3A, ZC4H2, ELAVL1, DDB2, HPS3, HNRNPR, CBX4, ZDHHC4, SMG1, LMBR1, ZMIZ1, GABRA5, CEP57, AP3B1, ARPC3, TNNT2, NCOR1, MAPK14, SGMS2, PTMA, NXN, TSG101, CUL2, TOP2B,
PAPSS1, RNF187, ZKSCAN2, RAB32, CCT6A, PIGX, PER3, NFIB, PEBP1, IDI1, ASB8, PPP4R1, SEC11A, DEK, ANAPC7, CENPW, JADE1, CDC42EP3, MAP3K20, AGPS, TUBD1, STX5, CTR9, TMEM106B, SGK3,
C1QTNF2, VEZF1, LDLRAD4, RCAN2, USP25, ENSA, ERLEC1, UBAP2, MORF4L1, SLC35A1, PGRMC1, XRN2, RPS27L, S100A10, ALDH7A1, EPB41L3, MSL1, PRKX, RECQL, RWDD2B, CGRRF1, BBS2, ZNF761, RNASEH2B, MATR3,
DEPDC1B, QPRT, PSD3, TLCD4, ST13, PTGR1, C3orf38, ZNF207, CPSF2, PFDN1, JPT1, ARHGAP5, TPST2, MRTFB, GGPS1, TUBB

Link: https://pubchem.ncbi.nlm.nih.gov/compound/2940504
